Organism: Homo sapiens
Source: Enrichr library LINCS L1000 Chem Pert
Set type: genes differentially expressed after treatment with a drug or compound
Resource: https://clue.io/

Up-regulated or higher (11):
ALDH6A1 AP3S2 ARHGAP25 ASCC3 ASGR2 BRCA2 CEP104 CRY2 DNMT3L FBXO11 STAT1

Down-regulated or lower (4):
- SMNDC1 (survival motor neuron domain containing 1)
- DTNA (dystrobrevin alpha)
- HAVCR1 (hepatitis A virus cellular receptor 1)
- NOP14-AS1 (NOP14 antisense RNA 1)

Gene list: CPC004 VCAP 24H-clobetasol propionate-10.0
